Organism: Homo sapiens
Source: Harmonizome dataset Tahoe Therapeutics Tahoe 100M Perturbation Atlas
Set type: drug perturbation
Association: gene-drug perturbation associations by differential expression of gene following drug perturbation
Measurement: gene expression by RNA-seq

Increased expression (100):
FAT1, GAPDH, CEMIP, SPTBN1, GMDS, NALF1, ANXA2, LDHA, KRT8, H1-0, PKM, SMYD3, EREG, TGFBR2, SLC12A2, HSPA5, LMO7, AGAP1, EEF1A1, LPP, PSD3, GRIN2B, KLF5, ALCAM, MYH9,
ARL15, PELI1, HSPA8, YWHAZ, TRIM2, SERINC5, KRT18, PDZD8, NDRG1, EZR, MYOF, NEBL, FHL2, TPM4, SHROOM3, IMMP2L, ARHGAP32, SLC2A1, MED13L, SAMD12, NFIA, PRSS3, TANC1, RPL3, LRBA,
EIF4G2, EHBP1, USP6NL, PARD3B, MBNL2, UBE2H, NRXN3, CEMIP2, PPP2R2A, ASPH, POLR2A, ARHGAP26, ABHD17C, MUC13, ONECUT3, SAMD5, PPP3CA, DLGAP1, FTL, CTBP2, APP, ITPRID2, MPRIP, SPRED1, ZFAND3,
TBC1D22A, P4HB, BCL2L1, MACF1, FRYL, LGR4, PTPRG, FOXP1, CLTC, FHIT, ADGRA3, AHNAK, TIPARP, ST3GAL1, EEF2, MAML3, ANK3, CADPS, ARHGAP6, SNTB1, HSP90B1, GPSM2, UBC, SPTAN1, PLCB1

Decreased expression (100):
TMSB10 RPS6 PTMA MUC5AC LOC102724023 NPSR1 MUC6 SOX4 TFF3 S100A6 RPS19 RPL18 ZFP36L2 RPL34 PABPC1 GCC2 HSPD1 RPS8 RPLP1 SCD RPS21 HMGA1 HMGB1 GPHN ANTXR2
P4HA1 CBX3 GTF2A2 RPL36 BCAT1 RPL17-C18orf32 TXNIP RBM25 TFF1 RPL12 PNISR GTF2IRD1 SCAF11 RPLP2 CANX YBX3 MYL12B TPT1 PFN1 LGALS3 S100A14 LUC7L3 RPS27A MT1X ZNF638
ZBTB7A S100A9 IFI27 PSMA7 NRN1 MUC5B LMNA RPL8 LAMA4 NUCKS1 INSIG1 PABPN1 BSG UBE2R2 RPS14 ATXN1 CES2 ATP1B1 PHGR1 ASTN2 RPL32 B4GALNT3 FBXO11 KHDRBS1 RPL37A
EIF2S2 RPS25 ATRX RPL23 SERPINE2 BPTF EPCAM CNRIP1 NFIX UQCRB HERC4 BMP4 KRT19 LIMS1 RPL21 RPL35A RPL36AL CD9 SRSF11 COXFA4 CCNI DSCAM SEC62 RPS16 KLK10

Gene set: Folic acid_LS 180
Folic acid perturbation in LS 180 cell line (Tahoe Therapeutics)
